Gene list: bambuterol-1582
Species: Homo sapiens
Database: Harmonizome dataset CMAP Signatures of Differentially Expressed Genes for Small Molecules
Set type: small molecule perturbation
Association: gene-small molecule associations by differential expression of gene following small molecule perturbation
Measurement: gene expression by microarray

Increased expression (99):
TFPT TMEM134 LMAN2L FMNL1 NUDT13 GIMAP5 NDRG2 ATP2A3 TMPRSS15 PGAP6 GSK3A FRY DAXX POGLUT1 MYCL MXD4 UMPS PTPN11 SMPD2 HINT1 METRN ACIN1 IL1RAP DIDO1 SMAD3
SFSWAP PLEK2 MYL10 N4BP1 RAB33B CHAF1A CYB561 MICALL1 GOLM1 SLC7A8 EHD1 LARP1 GNG3 NR4A2 MISP GTPBP1 DUSP2 ZBTB40 ADGRA2 URI1 SHFL NOP16 GP1BA TRIL NCR2
KLHDC4 PADI4 OGFOD2 YKT6 TRMO PPP6R3 GLRX3 CTDP1 SLC23A2 ACTN1 PRRC2B USP20 CBX5 USF2 DUS2 MYO9B IL5RA FEN1 HCFC1 TLCD3A FANCA PNO1 DEAF1 FOSL1 MYO1C
SPTB SSH3 KRI1 PREP KIF3C ELAC2 ANP32A ZNF408 ZGPAT EXOG ICA1 MPP1 KRIT1 EDEM2 PTPN18 CELF2 CCL20 LOC202181 SEC61B KLF6 DGCR11 KIFC1 ACAN MAP7D3

Decreased expression (98):
ACO1 ACOT9 AGL AKR1B1 AP1G1 ASB8 ATP11B ATP8B1 AZI2 B3GNT1 BCL10 BTNL3 C1D CASP8AP2 CD302 CDK5RAP3 CENPQ COMMD8 CPOX CRYBG3 CSTF3 DCLRE1A DENND4A DLD DLEU2
DMTF1 DPF2 EPM2AIP1 ERBIN EXOSC9 FAM222B FTH1P5 GFOD1 GPN3 GSTCD HDAC4 IKZF5 KAT2A LBR LRRC37A2 LXN MAEA MAFB MED23 MEIS2 MINDY1 MLC1 MNS1 MOAP1 MPV17
MTERF3 MYL12B NACA4P NDUFAF4 NOC4L OGFRL1 P2RY2 PCMTD2 PDHX PPP2R5E PSMD10 PTGES2 PTTG3P RAB4B RARS1 REPIN1 RIDA RLIG1 RPL23AP32 RPS10P5 RPS27A RRP1 RRS1 RWDD3 SATB1
SCML1 SLC25A40 SLC30A9 STRA13 SUPV3L1 SUZ12P1 TAF1A TMBIM4 TMEM14A TMEM186 TOGARAM1 TOP2B TOPORS TRHDE TSEN34 TTC13 USPL1 VPS35L WDR82 ZFTA ZNF189 ZNF430 ZNF665
